Organism: Homo sapiens
Source: Harmonizome dataset LINCS L1000 CMAP Signatures of Differentially Expressed Genes for Small Molecules
Set type: small molecule perturbation
Association: gene-small molecule associations by differential expression of gene following small molecule perturbation
Measurement: gene expression by L1000 assay

Increased expression (226):
1060P11.3, ACKR3, ADA2, ADD3, ADGRL4, AIF1, AKR7A3, ALDOB, ANKRD10, APLP2, AQP1, ARNT2, ASPN, ATF3, ATP10D, ATP6AP2, AZGP1, BBLN, BCAM, BCAP31, BCHE, BEX4, BGN, BSCL2, BSG,
BTG3, C1QA, CA11, CA2, CADM1, CALCRL, CALD1, CCDC92, CCL5, CCL8, CD163, CD200, CD24, CD38, CD8A, CD93, CDC42EP3, CDH11, CDH6, CDKN1A, CITED2, CLIC5, CLU, CMAHP, COL11A1,
COL1A1, COL3A1, COL4A1, CPE, CRABP2, CRELD2, CRIP2, CTSO, CXADR, CXCL10, CXCL11, CXCL12, CXCL9, CXCR4, CYP2E1, DACH1, DCN, DDOST, DEFA4, DMPK, DPYSL3, EDNRA, EFHD1, EGFL6, EIF4G3,
EMX2, ENPEP, EPB41L3, ESR1, FCGR1BP, FCGRT, FGFR3, FGL2, FHL1, FILIP1L, FKBP1B, FUT1, FZD6, GAS1, GAS6, GATA2, GBP1, GIMAP6, GJA1, GLT8D2, GRB7, GREM1, GSDMB, GSTA1, GSTM3,
GUK1, H1-2, H2AC6, H2BC21, H2BC5, H2BC8, H3C10, HPSE, HSBP1, HSD17B6, HSP90B1, HSPA1A, HSPA6, ID2, ID3, ID4, IDO1, IFI27, IFI6, IFITM1, IGF1, IRS2, ISG15, ITM2B, ITM2C,
KCNE4, KRT8, LAMP1, LAMP2, LAMP5, LDOC1, LGMN, LYPD1, MAP1LC3B, MEF2C, MFAP5, MIR22HG, MMP10, MN1, MS4A4A, MT1E, MXI1, NOX4, NPTX2, NR4A2, NUCB1, NXN, OSBPL10, PAN2, PAWR,
PCK1, PECAM1, PELI1, PIK3R3, PLA2G4A, PLD3, PLEKHM1, PLVAP, PMAIP1, PPL, PPP1R16B, PRAF2, PRKCB, PRUNE2, PSENEN, PTGER4, PTGIS, PTPN1, PTPRC, PTTG1IP, RAB11FIP1, RABAC1, RAMP1, RARRES2, RBBP6,
RBP1, RER1, RGS5, RNASE1, RNASE6, RNF11, RSRP1, RUNX3, SCG5, SCGB1D2, SCUBE2, SDC3, SERINC1, SERPINI1, SFRP4, SH3BGRL, SIRPA, SLC6A8, SORT1, SPOCK2, SPON1, SRD5A1, STON1, SULF1, TAGLN,
TCEA2, TDO2, THBS1, THBS2, THBS3, THY1, TIMP3, TMEM47, TMSB15A, TPP1, TPPP3, TPSAB1, TPSB2, TRIB2, TSPAN12, TSPAN7, TST, TUSC3, VAMP3, VEGFA, VSIG4, VWA5A, WT1, YWHAE, ZDHHC11,
ZFPM2

Decreased expression (164):
CCNA2, UCK2, RANGRF, N4BP2L2, MED1, ICAM2, CFD, AKAP7, FOSL1, MAN2A2, HSPA8, LSM6, NUP85, PIK3R1, TFF3, PRRC2C, GTF2E2, CXCL8, STEAP3, GMDS, DUSP4, TBL1X, TUBB4B, PPARG, ECI2,
CASC3, NPY, MUC5B, NKX3-1, GTPBP8, HMGA1, ISG20, LAMB3, DDX39A, MPZL1, EMG1, NET1, PIP4K2B, CHST2, PACSIN3, PYROXD1, RBP4, BLM, TGFBR2, EIF4B, SPRY2, HMOX1, ECD, NSMAF, IGFBP1,
RPS11, GRWD1, SOX4, CENPA, MYBPC1, CSK, SLC11A2, MET, LPAR1, IGHD, DIMT1, C2CD5, PWP1, LTF, NMI, NOTCH2NLA, NAMPT, AARS1, IKBKE, STEAP1, MATN2, SLC7A1, MAP1B, BUB1, PSD3,
TACC2, NQO1, CDCA3, PLPP3, RBBP4, PTX3, MCL1, PSMB3, SRSF5, AKR1B10, RFC3, RPL27A, HAS2, ADA, RGS2, MYC, TMPO, TBC1D4, KIF20A, LPGAT1, PAIP1, MCM3, KRT15, SRPX, GPX2,
ANXA7, DLK1, NRIP3, SNRPE, B3GNT1, CYREN, PSMD11, GLRX, SPDEF, PLAUR, POLR1D, DLGAP5, PSMG1, CENPE, ALDH1A3, G0S2, NUCKS1, NRIP1, BCL2A1, SLC5A6, PITX1, IL1B, DKK1, SVIL, PLK1,
TSEN2, ELAVL1, SYNCRIP, MED24, MUC5AC, KEAP1, SMS, F3, SMAGP, TCL1A, SMC4, FEZ2, RAB2A, TNNC1, GALNT6, CHD7, AKR1C2, DIRAS3, GNE, SYNM, EREG, MAPKAPK5, CCNB2, MRPS35, AMD1,
ZIC1, FOXD1, HMGA2, BMERB1, KLHL9, TPX2, HNRNPDL, KCNN4, ASPH, AKR1C1, UBE3B, EGFR, SLC26A2, NSMCE4A

Gene list: BRD-A13122391_16-HYDROXYTRIPTOLIDE_PC3_24.0_h_0.08_um
